Set: CPC004 VCAP 24H-proadifen hydrochloride-10.0
Species: Homo sapiens
Database: Enrichr library LINCS L1000 Chem Pert
Set type: genes differentially expressed after treatment with a drug or compound
Resource: https://clue.io/

Up-regulated or higher (9):
- ADAMTS7 (ADAM metallopeptidase with thrombospondin type 1 motif 7)
- BHLHE40 (basic helix-loop-helix family member e40)
- BIN3 (bridging integrator 3)
- CALU (calumenin)
- DHX9 (DExH-box helicase 9)
- DPYSL3 (dihydropyrimidinase like 3)
- FBXL6 (F-box and leucine rich repeat protein 6)
- IMPG1 (interphotoreceptor matrix proteoglycan 1)
- PPARD (peroxisome proliferator activated receptor delta)

Down-regulated or lower (11):
AGPAT1, ANAPC5, ARL3, ATP6V0E1, C2CD2, CDC25A, EPHB1, FGA, KAT8, MELK, RRP12
